Set: LJP006 HT29 24H-BI-2536-0.12
Species: Homo sapiens
Database: Enrichr library LINCS L1000 Chem Pert
Set type: genes differentially expressed after treatment with a drug or compound
Resource: https://clue.io/

Up-regulated or higher (88):
- ACTC1 (actin alpha cardiac muscle 1)
- AGR2 (anterior gradient 2, protein disulphide isomerase family member)
- AKAP8L (A-kinase anchoring protein 8 like)
- AKR1C1 (aldo-keto reductase family 1 member C1)
- AKR1C2 (aldo-keto reductase family 1 member C2)
- ALCAM (activated leukocyte cell adhesion molecule)
- ALDH2 (aldehyde dehydrogenase 2 family member)
- AOC1 (amine oxidase copper containing 1)
- ATP2B1 (ATPase plasma membrane Ca2+ transporting 1)
- BAG2 (BAG cochaperone 2)
- CALCA (calcitonin related polypeptide alpha)
- CAV1 (caveolin 1)
- CDKN1A (cyclin dependent kinase inhibitor 1A)
- CFD (complement factor D)
- COL14A1 (collagen type XIV alpha 1 chain)
- CRISPLD2 (cysteine rich secretory protein LCCL domain containing 2)
- CXCR4 (C-X-C motif chemokine receptor 4)
- CYBA (cytochrome b-245 alpha chain)
- CYP1B1 (cytochrome P450 family 1 subfamily B member 1)
- DCN (decorin)
- DHRS2 (dehydrogenase/reductase 2)
- DNAJC6 (DnaJ heat shock protein family (Hsp40) member C6)
- DSP (desmoplakin)
- DST (dystonin)
- EGR1 (early growth response 1)
- EGR3 (early growth response 3)
- EIF5B (eukaryotic translation initiation factor 5B)
- EPAS1 (endothelial PAS domain protein 1)
- EPS8L2 (EPS8 signaling adaptor L2)
- FERMT2 (FERM domain containing kindlin 2)
- FOXC1 (forkhead box C1)
- FTH1 (ferritin heavy chain 1)
- GAS1 (growth arrest specific 1)
- GEM (GTP binding protein overexpressed in skeletal muscle)
- GPM6B (glycoprotein M6B)
- GPX3 (glutathione peroxidase 3)
- GSN (gelsolin)
- H1-2 (H1.2 linker histone, cluster member)
- H2BC5 (H2B clustered histone 5)
- INPP4B (inositol polyphosphate-4-phosphatase type II B)
- JAK1 (Janus kinase 1)
- KIF2C (kinesin family member 2C)
- KRT14 (keratin 14)
- MAMLD1 (mastermind like domain containing 1)
- MAN1A1 (mannosidase alpha class 1A member 1)
- MATN2 (matrilin 2)
- MEIS2 (Meis homeobox 2)
- MSMB (microseminoprotein beta)
- MT1E (metallothionein 1E)
- MT1F (metallothionein 1F)
- MT1H (metallothionein 1H)
- MT1HL1 (metallothionein 1H like 1)
- MT1M (metallothionein 1M)
- MT1X (metallothionein 1X)
- MYBL1 (MYB proto-oncogene like 1)
- MYH11 (myosin heavy chain 11)
- MYLK (myosin light chain kinase)
- NEFH (neurofilament heavy chain)
- NFATC3 (nuclear factor of activated T cells 3)
- NR3C1 (nuclear receptor subfamily 3 group C member 1)
- NR4A2 (nuclear receptor subfamily 4 group A member 2)
- NR4A3 (nuclear receptor subfamily 4 group A member 3)
- PCDH9 (protocadherin 9)
- PDXK (pyridoxal kinase)
- PLPP3 (phospholipid phosphatase 3)
- PTGDS (prostaglandin D2 synthase)
- RBM25 (RNA binding motif protein 25)
- RBM47 (RNA binding motif protein 47)
- RDX (radixin)
- RRAGC (Ras related GTP binding C)
- RRAGD (Ras related GTP binding D)
- SC5D (sterol-C5-desaturase)
- SEMA3C (semaphorin 3C)
- SERPINF1 (serpin family F member 1)
- SGK1 (serum/glucocorticoid regulated kinase 1)
- SORBS3 (sorbin and SH3 domain containing 3)
- SPAG5 (sperm associated antigen 5)
- STC1 (stanniocalcin 1)
- STK3 (serine/threonine kinase 3)
- STXBP1 (syntaxin binding protein 1)
- TCFL5 (transcription factor like 5)
- TNNT1 (troponin T1, slow skeletal type)
- TNS1 (tensin 1)
- UCHL1 (ubiquitin C-terminal hydrolase L1)
- VTCN1 (V-set domain containing T cell activation inhibitor 1)
- ZCCHC24 (zinc finger CCHC-type containing 24)
- ZEB1 (zinc finger E-box binding homeobox 1)
- ZNF185 (zinc finger protein 185 with LIM domain)

Down-regulated or lower (94):
S100A8, PLAAT4, CXCL1, PLAC8, CD93, ABLIM1, WFDC2, ZDHHC6, ALOX5AP, ACSL5, CLEC5A, SRPRB, FCGBP, SOX4, KCNJ15, UGT2B28, PROM1, ARHGDIB, RNASE4, POLE2, GUCY1A1, TM4SF1, MGST2, TIAM1, C2CD5,
SORBS2, LAPTM4B, MTSS1, BCL11A, MANSC1, CASP1, S100A14, CD200, HLA-B, RTN1, ABCC6, RAD23B, CSTA, CXADR, MX1, TMEM123, CXCL8, LY6E, LYZ, HLA-C, ALDH3A2, PSMB9, PLAT, ADGRE5, MRPS2,
SORD, MMP9, SEZ6L2, NREP, LPAR6, MCM6, TSPAN4, SRPX2, TNFSF10, PTGS2, HLA-F, DUOX2, ERAP2, SPON2, HBB, ACTL6A, MAOA, IGFBP2, TOP2A, NETO2, UBE2C, SLC47A1, TACSTD2, PARP2, DNAJC12,
S100A9, KRT13, AK4, ALOX5, PSMB8, LYPLA1, CALD1, ASPN, DUSP6, CXCL14, TCN1, RAD51AP1, CDK1, WNT5A, SERPINA1, SPRY2, VCAM1, ITGB1BP1, DICER1
